Organism: Mus musculus
Source: Enrichr library Gene Perturbations from GEO
Set type: genes differentially expressed after knockdown, knockout, mutation or overexpression of the named gene
Resource: http://www.ncbi.nlm.nih.gov/geo/

Up-regulated or higher (509):
Cct7, Atp5f1a, Hmgcl, Rpl13, Pttg1ip, Rps17, Ndufab1, Hmgcs2, Hal, Ubb, Clu, Gch1, Hadhb, Chmp2a, Acox1, Hpn, Zfand6, Naxe, Ces1d, Polr2l, Aldh2, H3c14, Hacd3, Cox7a2, Cox17,
Cyp2a5, Akr1c13, Ahcy, Rnase4, Gm10221, Gsta4, Mrpl18, Acadl, Dbi, Ddt, Uqcr10, Txn1, Uqcrq, Gm11847, Dld, Idh1, Pgk1, Sephs2, Cyp3a25, H2bc4, Acaa1b, Cyp4a10, Hsd17b4, Adh5, Hmgn1,
Saa2, Rtn4, Npc1, Sardh, 2310061I04Rik, Atp5f1e, Hadh, Grcc10, Grb7, Cox7a2l, Rps6, Slc25a15, Pah, Rps11, Saraf, Ppp2r5a, Usp2, Ndufv2, Aldoa, Ctnnb1, Ndufa6, Acot13, Pnp, Apob, Higd2a,
Rack1, Gpi1, Ubc, Eci1, Ndufa8, Gstz1, Dcn, Mtch2, Cyp2d12, Ldlr, Ugdh, Tdo2, Rnasek, Ilrun, Bhmt, Aldh3a2, Rps5, Rplp0, Dmgdh, Mia2, Arg1, Hibadh, Azgp1, Tcea3, Ndufc1,
Lect2, Ndufs6, Pdhb, Sec61g, Gabarap, Rps28, H2az2, H2-K2, Rpl28, Fggy, Fmc1, Rdh7, Sdhd, Ptma, Gstt1, Elob, Slc27a5, Mrpl52, Cyp2c50, H2az1, Ech1, Rsrp1, Slc25a47, Prdx5, Rab5if,
Fh1, Psmc6, Vnn1, Prodh2, Aldh9a1, Lonp2, Mt2, Aldob, Qdpr, Pon1, Rps10, MARC2, Rpl23a, Uqcrb, Npm1, Ndufb3, Sem1, Ctsl, Atp5pf, Ugp2, H2-Q7, Uqcr11, Ndufa2, Rpl19, Acsl5,
Gm11353, Stbd1, Vkorc1, Uox, Psmc2, Psmd4, Atp5c1-ps, Sc5d, Gnmt, Hao2, Dscaml1, Tob1, Cmbl, Lamp1, Decr1, Ndufa7, Dhrs7, Apoc2, Ephx1, Cbr1, Oaz1-ps, Atp5mj, Slc2a2, Dpm1, Psme1,
Rnaset2a, Snrpe, Mpc2, Hagh, Gsta3, Gsto1, Cyb5a, Romo1, Cyc1, Rpl18, Rpl7a, Abcc3, Ndufb11, Ndufb7, Pdha1, Atp5if1, Mt1, Eci2, Jtb, Ndufv1, Tbca, Smdt1, Stard10, Rcl1, Aldh1a7,
Scarb1, Sun2, Grhpr, Suclg1, Dio1, Ndufa13, Wbp1l, Ndufa9, Pomp, Cyb5r3, 0610005C13Rik, Uqcrc2, Itm2b, Slc31a1, Tmsb4x, Esd, Reep6, Cyp2b13, Gapdh, Rpl8, Cyp2d26, Aass, Mrfap1, Hgd, Retsat,
Aco2, Morf4l1, Cox5b, Gm6570, Pkp4, Coq9, Ywhag, Bhmt2, Itih4, Serpinf1, Hsd17b10, AW112010, Lrpprc, Pla2g12a, Echs1, Apoh, Suclg2, Ugt2b34, Uqcrh, Plin2, Krt8, Cox6c, Kng1, Rps15a, Bsg,
Ei24, Mrpl27, Prdx6, Cops6, Chchd10, Sdhb, Marchf5, Hspe1, Psma6, Adh1, Hrg, F11r, Ndufa11, Ece1, Pcbd2, Gm15772, Aqp9, Fth1, Dbp, Hamp, Rps27a, Tmem176a, Atp5f1c, Ppa1, Cyp2a12,
Apoc1, Cd59a, Sult2a2, Bri3, Rpl5, Rps26, Abcb4, Micos10, Oat, Cpt1a, Myl12b, Psmb6, Igfbp1, Sptssa, Psma3, Itgb1, Prnp, Gsta2, Rpl21, Cyp4a14, Nudt19, Serpinf2, Ctsh, Serpina6, Phyh,
Cyp3a13, Slc25a11, Ctsd, Tmem14c, Cltc, Ang, Ivd, Cmtm8, Ndufa3, Stmp1, Pmpcb, Snrpd2, Gstm3, Mrps21, Jund, Hypk, Rnf181, Apof, Mrpl51, Rps3a1, Apom, Tpi1, Pcyt2, Fbp1, Atp5po,
Ndufa5, Spp1, Alas1, Nherf1, Cnn3, Timm8a1, Ndrg2, Etfa, Phb2, Gabarapl1, H19, Enpp2, Ndufs2, Akirin2, Tomm7, Ndufb8, Ppia, Hsd17b11, Abcd3, Mrps17, Pcbp2, F2, Agxt, Psma2, Actg1,
Slc27a2, Eif3j1, Serpina3m, Serpind1, Hmgcs1, Rarres2, Serinc3, Rps27rt, Acadm, Sod1, Pigr, Eno1b, Cox7b, Gatd3a, Mpp1, Ndufb2, Vps28, Slc22a1, Gstk1, Chchd3, Ndufb5, Glrx3, Fads1, Rbp1, Rps3,
Gstt2, Cstb, Itih3, Tmem176b, Pcbd1, Timm23, Selenbp1, Ddb1, Cyp2c70, Lpl, Rps2, Igfbp2, Cd302, Dstn, Hint1, Amy1, Cdo1, Akr1a1, Rpl34, Inmt, Mdh2, Rab5c, H2-D1, Papss2, Cebpa,
Hp, Ube2r2, Atox1, Rpl22l1, Apoc4, Idh2, Pgrmc1, Ttr, Eif3m, Atp1a1, Pgm2, Slirp, Upp2, Park7, Rpl41, Pck1, Eif1, Ethe1, Dhrs4, Fkbp2, Rps16-ps2, GM19558, Serpinc1, Hc, Eif3c,
Ndufb9, Timm13, Gas5, Tmem97, Rpl7, Psmb4, Otc, Ehhadh, Rps19, Kdelr1, Ndufb10, Rpl3, Ptp4a1, Cyp2c29, Apoa2, Gcdh, Acaa1a, Psmd6, Slc23a2, Ephx2, Cisd1, Sod2, Atraid, Hk1, Slc25a39,
Rps18-ps6, Srsf2, Ca5a, Cyp2b10, Hebp1, Rps7, Rbm17, Cst3, Gng5, Slc38a4, Ubl5, BC004004, Rpl10a, Mrpl35, Rnf10, Aadac, Mrpl12, Msmo1, Rps23, Cox6a1, Mcl1, Retreg1, Fah, Rpl10, Etfdh,
Pxmp2, Hspa8, Cd74, Scd2, Prdx1, Herpud1, Ndufs1, Rpl37, Alad, Sdhc, Gsk3a, Fdx1, Serpina3n, Pgam1, Hsd11b1, Rpl27a, Fgb, Ces1g, Cfi, Agt, Cyp2b9, Lgals1, Ndufs3, Uqcrc1, Pcyox1,
Etfb, Hspa9, Mrpl24, Tff3, Hbb-b1, Ndufs5, Rgs16, Rpl36, Rpl6

Down-regulated or lower (91):
Rhoc, Fabp2, Adipor2, Orm2, Pzp2, Csad, Orm1, Slc22a28, Wfdc21, Mrps18a, Rpl37a, Elovl5, Serpina1c, Ugt2b5, Mgst1, Ghr, Rnf11, G6pc1, Gstp1, Rgn, Fabp1, Tfpi2, Keg1, Socs2, Iigp1,
LOC100048884, Mup4, Mup1, Cps1, Vtn, C3, Gpr12, Rdh11, Mug3-ps, Mup7, Mup3, C4a, Dnaaf10, Rae1, Fga, Ca3, Mug2, Scd1, Pnrc1, Mug1, Fabp5, Ly6e, Aopep, C9, Atp6v0e2,
Hpx, Cyp4v3, Mup5, Apcs, Apoa1, Gstm1, Erdr1x, Immt, Got2, Igf1, Zfp94, Cyp2f2, Serpina1e, Serp1, Gc, Ceacam1, Serpina1a, Cp, Igfals, Plk3, Serpina1b, Fgg, Pla2g1b, Pcdha12, Serping1,
Akr1c6, Comt, Plg, Apoe, Inhca, Snx17, Cyp2e1, Hsd3b5, Ahsg, Alb, Cyp4a12b, Snrpb, Ces3a, GM19491, Slc22a30, B2m

Gene list: Ghr KO mouse GSE988 sample 1001
Study: GSE988
